BRD-A22684332_Procaterol hydrochloride_VCAP_24.0_h_10.0_um
Homo sapiens, Harmonizome dataset LINCS L1000 CMAP Signatures of Differentially Expressed Genes for Small Molecules

Set type: small molecule perturbation
Association: gene-small molecule associations by differential expression of gene following small molecule perturbation
Measurement: gene expression by L1000 assay

Increased expression (37):
1060P11.3 ALDOA ARMCX1 CD44 DKK1 DNAJC6 DNAJC7 ENDOD1 FASTKD5 FGF13 FMO5 FOSB GNPTAB H1-0 H1-2 H2BC8 HERPUD1 HOXC10 HOXC6 KLF4 MCL1 MCOLN1 MLLT11 MMP12 NRN1
PDE4B PDE4DIP PEX11A RAB5C SLC31A2 SORBS2 STOM TIAM1 TNC TPD52L1 TSPAN7 TUBB

Decreased expression (53):
- HOXA5 (homeobox A5)
- PLCB4 (phospholipase C beta 4)
- CCL5 (C-C motif chemokine ligand 5)
- ADAM9 (ADAM metallopeptidase domain 9)
- TSPAN4 (tetraspanin 4)
- LRRC17 (leucine rich repeat containing 17)
- CP (ceruloplasmin)
- PLA1A (phospholipase A1 member A)
- CCND2 (cyclin D2)
- SCGB2A1 (secretoglobin family 2A member 1)
- CORO1A (coronin 1A)
- RPL31 (ribosomal protein L31)
- ZMIZ1 (zinc finger MIZ-type containing 1)
- ABCC4 (ATP binding cassette subfamily C member 4 (PEL blood group))
- ST7 (suppression of tumorigenicity 7)
- ADD3 (adducin 3)
- NXN (nucleoredoxin)
- CRIP1 (cysteine rich protein 1)
- TAX1BP3 (Tax1 binding protein 3)
- CETN2 (centrin 2)
- POLR2L (RNA polymerase II, I and III subunit L)
- ZDHHC11 (zDHHC palmitoyltransferase 11)
- ALDH3A2 (aldehyde dehydrogenase 3 family member A2)
- UCHL1 (ubiquitin C-terminal hydrolase L1)
- TNNT1 (troponin T1, slow skeletal type)
- RRAS2 (RAS related 2)
- HOPX (HOP homeobox)
- BEX3 (brain expressed X-linked 3)
- MFAP4 (microfibril associated protein 4)
- OXTR (oxytocin receptor)
- FBN2 (fibrillin 2)
- COL5A2 (collagen type V alpha 2 chain)
- CDC42BPA (CDC42 binding protein kinase alpha)
- MXRA7 (matrix remodeling associated 7)
- VIM (vimentin)
- SOBP (sine oculis binding protein homolog)
- ERBB2 (erb-b2 receptor tyrosine kinase 2)
- GSE1 (Gse1 coiled-coil protein)
- SLPI (secretory leukocyte peptidase inhibitor)
- FOLR1 (folate receptor alpha)
- IGFBP3 (insulin like growth factor binding protein 3)
- FSTL1 (follistatin like 1)
- SNCA (synuclein alpha)
- MSLN (mesothelin)
- TIMP2 (TIMP metallopeptidase inhibitor 2)
- SPRY1 (sprouty RTK signaling antagonist 1)
- ABLIM1 (actin binding LIM protein 1)
- NREP (neuronal regeneration related protein)
- MME (membrane metalloendopeptidase)
- NID1 (nidogen 1)
- PEG10 (paternally expressed 10)
- COL18A1 (collagen type XVIII alpha 1 chain)
- PDGFA (platelet derived growth factor subunit A)
